Organism: Homo sapiens
Source: Enrichr library RummaGEO DrugPerturbations 2025
Set type: genes differentially expressed after treatment with a drug or compound
Resource: https://rummageo.com/

Up-regulated or higher (215):
PLA2G4C, SQOR, CRYBG1, PLAU, DDX60L, CXCL1, DHX58, ATL1, ALDH1A1, ZNFX1, IRF9, CLDN1, FAM167A, LIPG, ICAM1, MUSK, HERC5, RNF145, USP18, NUP62CL, TRIM25, NGF, GJB7, BACE2, BATF2,
OAS3, CCL2, MLKL, PSMB8, SLC6A15, COL4A6, TENT5A, SCO2, MLLT11, CFB, GLYAT, ZC3HAV1, TM4SF18, DCAF12L1, IFI44, MICB, SECTM1, APLN, SOS1, WARS1, BTN3A2, ADAR, GSKIP, CLDN11, FRMPD1,
PTX3, CFHR2, APOL1, NPTX1, IFI27, PARP14, TPK1, IFITM3, SEC14L3, CYP21A2, TDRD7, TERT, CTSS, LY6E, EID1, C3, GBP1, PSME1, SOD2, PSME2, HLA-DOB, IFI44L, PDGFB, MX1, MPZL2,
LAMC2, IFI6, XAF1, SLC35G2, IL1B, YPEL2, HLA-DRB1, CD9, TRIM14, OAS2, GOLM1, SH2D7, DDX60, LHFPL2, TRIM6-TRIM34, RIGI, PRSS23, CXCL8, DNAJA4, OR1B1, IQCK, ERAP1, KRTAP2-3, TRANK1, CASP1,
KDR, ANKRD29, SCAND3, C1S, TAPBP, HDAC9, MX2, IFIT1, RASGRF2, CXCL5, STAT2, HLA-A, LGALS3BP, SERPINB2, GBP4, EIF2AK2, ANGPT2, IFIH1, ADGRF5, ADAMTS9, CCDC117, SAMD9L, SEC14L2, ISG15, IFI35,
PLSCR1, CXCL6, HELZ2, CD55, ESM1, STC1, PARP12, VWA5A, FITM1, KLK2, NFKBIZ, PSMB9, HERC6, ARL4C, BTN3A3, LIF, EDN1, HEXB, INSIG1, VAT1L, IFI16, PYHIN1, OAS1, TRIM69, CXCL10,
STAT1, PHF11, AREG, S1PR1, LAP3, PARP9, YAE1, FGL2, EFEMP1, H1-0, NRCAM, UBE2L6, TNFSF15, NMI, KCNJ2, ITM2A, HLA-B, SP100, PTPRC, CASP7, DNAH5, C1R, CLEC1A, CCND3, SPEF2,
VPS29, CFLAR, APOL6, KRT86, EPSTI1, DTX3L, TRIM21, BST2, GABRA2, TRIM22, HECW2, PRXL2C, ANXA4, IFITM1, F3, RNF213, SLC71A2, CCL5, IL32, PMP22, FAM107A, TCAF2, OPTN, IFIT5, HMGN4,
SAMHD1, MAGOHB, PDE4B, IFIT3, CMPK2, TNFSF18, HLA-C, SELENOK, B2M, RNF149, NECAP1, MMP1, TNFRSF21, SLC15A3, PCSK1

Down-regulated or lower (86):
- PF4V1 (platelet factor 4 variant 1)
- ZNF516 (zinc finger protein 516)
- FCGR2B (Fc gamma receptor IIb)
- OGN (osteoglycin)
- MYH10 (myosin heavy chain 10)
- FFAR4 (free fatty acid receptor 4)
- VWF (von Willebrand factor)
- STXBP6 (syntaxin binding protein 6)
- DOCK1 (dedicator of cytokinesis 1)
- NETO2 (neuropilin and tolloid like 2)
- LYVE1 (lymphatic vessel endothelial hyaluronan receptor 1)
- EIF4B (eukaryotic translation initiation factor 4B)
- MGP (matrix Gla protein)
- INPP5A (inositol polyphosphate-5-phosphatase A)
- SLCO2A1 (solute carrier organic anion transporter family member 2A1)
- NFYA (nuclear transcription factor Y subunit alpha)
- TMEM185B (transmembrane protein 185B)
- STARD9 (StAR related lipid transfer domain containing 9)
- SCUBE3 (signal peptide, CUB domain and EGF like domain containing 3)
- FGF1 (fibroblast growth factor 1)
- BCL2L14 (BCL2 like 14)
- NFILZ (NFIL3 like basic leucine zipper)
- CGNL1 (cingulin like 1)
- PARVA (parvin alpha)
- SHC2 (SHC adaptor protein 2)
- FAM180A (family with sequence similarity 180 member A)
- CCL14 (C-C motif chemokine ligand 14)
- GJA4 (gap junction protein alpha 4)
- EDIL3 (EGF like and discoidin domains 3)
- GJA5 (gap junction protein alpha 5)
- SCN8A (sodium voltage-gated channel alpha subunit 8)
- BDNF (brain derived neurotrophic factor)
- LGI1 (leucine rich glioma inactivated 1)
- DOCK5 (dedicator of cytokinesis 5)
- NSD2 (nuclear receptor binding SET domain protein 2)
- OR11H7 (olfactory receptor family 11 subfamily H member 7 (gene/pseudogene))
- KCNG3 (potassium voltage-gated channel modifier subfamily G member 3)
- ARHGEF37 (Rho guanine nucleotide exchange factor 37)
- CA4 (carbonic anhydrase 4)
- EARS2 (glutamyl-tRNA synthetase 2, mitochondrial)
- RUNX1T1 (RUNX1 partner transcriptional co-repressor 1)
- POSTN (periostin)
- SEPTIN5 (septin 5)
- PRKCA (protein kinase C alpha)
- CFH (complement factor H)
- ADAMTSL1 (ADAMTS like 1)
- GRB10 (growth factor receptor bound protein 10)
- PCDHB7 (protocadherin beta 7)
- FABP4 (fatty acid binding protein 4)
- INSR (insulin receptor)
- LMO7 (LIM domain 7)
- ACE (angiotensin I converting enzyme)
- XYLT1 (xylosyltransferase 1)
- CCDC80 (coiled-coil domain containing 80)
- PCDHGB1 (protocadherin gamma subfamily B, 1)
- OR2F1 (olfactory receptor family 2 subfamily F member 1)
- TNFRSF10D (TNF receptor superfamily member 10d)
- TBC1D14 (TBC1 domain family member 14)
- PLVAP (plasmalemma vesicle associated protein)
- DAPK1 (death associated protein kinase 1)
- LIMCH1 (LIM and calponin homology domains 1)
- CRTAC1 (cartilage acidic protein 1)
- NEURL1B (neuralized E3 ubiquitin protein ligase 1B)
- C1QTNF5 (C1q and TNF related 5)
- CSGALNACT1 (chondroitin sulfate N-acetylgalactosaminyltransferase 1)
- CA12 (carbonic anhydrase 12)
- CNN1 (calponin 1)
- GTF3A (general transcription factor IIIA)
- ENPP2 (ectonucleotide pyrophosphatase/phosphodiesterase 2)
- SORT1 (sortilin 1)
- LDB2 (LIM domain binding 2)
- TIMP2 (TIMP metallopeptidase inhibitor 2)
- OTUD3 (OTU deubiquitinase 3)
- SUMF1 (sulfatase modifying factor 1)
- ST6GAL1 (ST6 beta-galactoside alpha-2,6-sialyltransferase 1)
- VILL (villin like)
- ZNF704 (zinc finger protein 704)
- CCNI2 (cyclin I family member 2)
- PTPRD (protein tyrosine phosphatase receptor type D)
- GCM1 (GCM transcription factor 1)
- OXTR (oxytocin receptor)
- PCDHGB5 (protocadherin gamma subfamily B, 5)
- EMP2 (epithelial membrane protein 2)
- RASSF10 (Ras association domain family member 10)
- ABCG2 (ATP binding cassette subfamily G member 2 (JR blood group))
- MINDY4 (MINDY lysine 48 deubiquitinase 4)

Set: GSE233679 5 V 10 NICOTINAMIDE HUMAN
Study: GSE233679
